MMP23B
Homo sapiens, Harmonizome dataset LINCS L1000 CMAP CRISPR Knockout Consensus Signatures

matrix metallopeptidase 23B. This gene (MMP23B) encodes a member of the matrix metalloproteinase (MMP) family, and it is part of a duplicated region of chromosome 1p36.3. Proteins of the matrix metalloproteinase (MMP) family are involved in the breakdown of extracellular matrix in normal physiological processes, such as embryonic development, reproduction, and tissue remodeling, as well as in disease processes, such as arthritis and metastasis. This gene belongs to the more telomeric copy of the duplicated region. [provided by RefSeq, Jul 2008] (NCBI Entrez Gene Database, 8510)

Link: https://ncbi.nlm.nih.gov/gene/8510
Set type: gene perturbation
Association: gene-gene associations by differential expression of gene A following perturbation of gene B
Measurement: gene expression by L1000 assay

Increased expression (248):
SSBP2, CHAC1, IFI27, IFI6, TIMM22, PLAAT3, SPRED2, G0S2, HSPA1A, CFB, ASS1, AGAP1, SERPINB2, PTN, AMIGO2, MXRA5, VEGFA, SCGB1D2, AKR1C2, H2BC5, TGFBI, STC2, CPM, NXN, CP,
MZB1, IER5, CASP10, FN1, TPSAB1, KRT14, RGS16, CTSK, MX1, H2BC12, SKIC2, HSPA6, STK26, STXBP2, IFIT1, CXCL13, GNAS, ISG15, HMOX1, MAGEA3, ASNS, AKR1C1, TXLNA, CHIC2, DUSP5,
ANGPTL2, KLK11, CLEC3B, GADD45A, DYNLL1, PTK2B, SLPI, IGF2R, RND3, GPNMB, VTCN1, GPRC5A, KRT17, RIN2, MLPH, PEG10, TAP1, PMP22, AMOTL2, ADGRF5, KRT19, CRISPLD2, CXCL10, TNFSF10, HMGN3,
SPON2, PARP12, FTH1, TM4SF1, PLK2, DDIT3, SFN, IFI44L, SPRY1, FKBP9, H2AC6, LGALS3BP, CLGN, TGFB3, IFIT3, AHNAK2, TAX1BP3, SNAI2, SERPINE1, ATF3, CTSA, PICALM, S100A11, RNF19B, INHBB,
COL9A2, FSTL1, MINK1, PTP4A3, TES, TFPI2, RBCK1, UBR4, PLXNB2, ADGRG2, CEBPB, IGLL1, BST2, SCGB2A2, PLD3, UBE2L6, PRSS23, SERPING1, TRIB2, COL6A2, S100A2, SMAD7, NPC1, MATN2, TRIM29,
PSMB9, PRKCI, ARHGEF18, JMJD6, EGFL6, APOD, COL6A3, PLXDC1, CYP1B1, JCHAIN, AEBP1, COL1A1, S100A4, DUSP10, IRF7, MEA1, HMGCS1, PPL, CEACAM6, LY6E, PMEL, OAS1, CCL20, OGT, DNAJB2,
GLA, SOX4, IFI44, FRS2, CDA, CNPY3, TUFT1, TIMP1, LMNA, LAMB3, ZZEF1, SLC2A6, STC1, TARS1, HSPB8, PCDH17, KRT18, GNG11, MYC, LRPAP1, NAV3, SCGB2A1, POSTN, MITF, GARS1,
PROM1, PLA1A, MET, KRT23, ENAH, CMAHP, MLLT11, FAM110B, DEGS1, OSBPL9, GBA1LP, CD14, TNS3, IDO1, REXO2, OXTR, MMP1, COL16A1, BIK, HTRA1, ELN, PIEZO2, CBX1, SLC20A1, TIPARP,
TPM1, PKD1P1, PDGFC, OAS3, CRY1, RSAD2, OLFML2A, ALOX5, ADAR, COL5A1, CDK5RAP3, PCOLCE2, MTMR3, SCPEP1, IRS2, POU2AF1, ECM1, GLRX, TYMP, LBH, ZNF706, COG7, MOK, JUP, HLA-C,
ITGAM, ERBB3, FCGR2B, BCHE, ARHGEF7, RIT1, RAPGEF2, COCH, STK38, IGFBP6, TPP2, IGHMBP2, PIP, DAAM2, CD55, DCT, CAV1, ARHGEF2, FHL2, DDAH1, NUPR1, H1-2, BCAT2

Decreased expression (250):
CXCL12, HBB, CA2, TFF1, CDS1, PDE4B, GATM, CLCA1, IFRD2, SERPINA3, GUCY2C, AKAP7, SLC4A4, CPVL, ARID4A, DMD, ETFB, AK4, TGFBR2, PRMT1, GYPC, EEF1A2, MDFIC, PRKACB, PAK1,
DAXX, SFRP1, SPARC, FGF13, HOXC6, CCNA2, MYBL2, SCAMP1, HAUS4, ADD3, PTPRZ1, PLP1, FGFR3, UGT2B17, FABP1, DLST, CHEK2, TMEM38B, PCSK1N, STMN2, LEFTY1, SULT1B1, RMND1, GTPBP8, DHRS3,
ABHD10, BIRC5, B3GNT1, CDC42, LTF, CLDN8, POLE2, SLC2A5, SNCA, CDCA4, MAP3K5, IKBKE, GPM6A, PAH, NUP37, CD59, NHERF1, RLIG1, FPGS, MPZL2, SKIC8, NRN1, EIF5A, PMP2, WNT5A,
RCN2, CDCA3, NUDT21, GPR171, SELL, AP1S1, ASH2L, MAP7, BCL11A, KRCC1, UNG, ERLIN2, SLC4A1, ASF1A, UGT2B15, PLN, PRKCQ, ASF1B, GSTA1, MPO, P2RY14, ECI2, ANXA6, CD200, DIAPH2,
SLC35A5, SLC6A8, SPINK4, SET, SOSTDC1, IMPA2, ALDH1A1, NT5DC2, TFF3, LTB, CNN2, C7, FZD1, ADAM28, SNAP25, BAALC, RNF128, PKIA, LRRN3, KRT20, ETNPPL, ADCY3, FABP7, EXOC5, PHB2,
DIRAS3, PRKD3, CETN2, ALCAM, UGT2A3, CD27, PBX1, PADI2, RSL24D1, GEMIN2, POLR2I, PAFAH1B3, TCEAL2, F2RL1, ZNF274, PLK1, MT1F, USP14, ADGRE1, MARCKS, RGS10, TCN1, RAD23B, ACYP2, PLPBP,
ABCB1, PEG3, LRRC19, HMGCS2, APEX1, CCR7, CSGALNACT1, COX4I1, HLA-DOB, MAN1A1, IRF8, BAX, TIMM9, ATG5, PCLO, DHRS2, DCK, AQP4, RPRD1A, DCXR, ADH1C, DCPH1, TPD52L1, SPOCK2, NRGN,
ACOX2, FOXG1, EAPP, UBE2N, SEC23A, NTRK2, MMP12, PTCH1, ZNF277, ANKS1B, MRPS33, DPYSL3, PCP4, GNG4, PSMC3, RFC2, COMMD8, GNAL, POU4F1, NUBPL, ATRAID, ANG, ESD, DYRK4, DLGAP5,
TFDP1, ETFA, IMPDH2, ACAT2, EHHADH, UGT2B28, GALNT12, AP1AR, ATP8A1, PLEKHA1, CLDND1, SERPINE2, TMEM50B, ITK, LINC00623, GPA33, PCSK1, FERMT1, RUFY3, CHGB, NDN, MTAP, ADAT1, CEMIP, GRAMD1C,
TIA1, HSD11B2, SLC2A4RG, TCF21, CNOT8, ADPRM, PRPF4, MRPL19, PLEKHJ1, CAMK2N1, MAD2L1, WASHC4, ZNF107, C1RL, EIF3M, WFDC1, GDI2, SNX5, CALCRL, HMOX2, VSNL1, SI, RARRES1, SELENOT, STOM
